CPC006 LOVO 6H-vx-680-10.0
Homo sapiens, Enrichr library LINCS L1000 Chem Pert

Set type: genes differentially expressed after treatment with a drug or compound
Resource: https://clue.io/

Up-regulated or higher (62):
APOC1 ADH5 KIF15 ABCC10 LOXL1 HAVCR1 C2CD5 DNTTIP2 COL4A3 GRWD1 GRK6 CEP72 AAGAB ASRGL1 CCZ1 DNAJC6 TANC2 HAUS5 XK PTGDR IL13RA1 EPB41L1 IMPG1 CTNNAL1 CDC14A
NOLC1 ACOT9 DSG2 ADD3 P2RY2 CREB1 CROCCP3 KDM4B BATF TALDO1 ACO2 CYLD ALPG CCT8L2 AKR1C2 EIF4B CD33 AOX1 NOTCH1 STX1A OGFRL1 JUN BET1 SNX7 GM2A
AQP7 ADA ACLY ABCC5 AP3S2 CLEC16A CDC42EP4 PLEKHH3 AAK1 CTBP1 APEH CTBP2

Down-regulated or lower (64):
- ADM (adrenomedullin)
- APRT (adenine phosphoribosyltransferase)
- ATG9A (autophagy related 9A)
- ATP2C1 (ATPase secretory pathway Ca2+ transporting 1)
- BCL6 (BCL6 transcription repressor)
- BICD1 (BICD cargo adaptor 1)
- CCL5 (C-C motif chemokine ligand 5)
- CD320 (CD320 molecule)
- CDC40 (cell division cycle 40)
- CDC45 (cell division cycle 45)
- COL6A1 (collagen type VI alpha 1 chain)
- CPE (carboxypeptidase E)
- CPEB1 (cytoplasmic polyadenylation element binding protein 1)
- CREB3L1 (cAMP responsive element binding protein 3 like 1)
- DHDDS (dehydrodolichyl diphosphate synthase subunit)
- DOCK9 (dedicator of cytokinesis 9)
- DPYD (dihydropyrimidine dehydrogenase)
- EVA1B (eva-1 homolog B)
- FGFR3 (fibroblast growth factor receptor 3)
- FKBP4 (FKBP prolyl isomerase 4)
- GTF2E2 (general transcription factor IIE subunit 2)
- GYS1 (glycogen synthase 1)
- HGFAC (HGF activator)
- HLA-DRA (major histocompatibility complex, class II, DR alpha)
- HOXD3 (homeobox D3)
- IFT122 (intraflagellar transport 122)
- IGF2R (insulin like growth factor 2 receptor)
- IGFBP1 (insulin like growth factor binding protein 1)
- IGFBP2 (insulin like growth factor binding protein 2)
- INF2 (inverted formin 2)
- KCNJ12 (potassium inwardly rectifying channel subfamily J member 12)
- LINC01565 (long independently transcribed non-coding RNA 1565)
- MAP2K7 (mitogen-activated protein kinase kinase 7)
- MAPKAPK2 (MAPK activated protein kinase 2)
- MRPL19 (mitochondrial ribosomal protein L19)
- NR0B1 (nuclear receptor subfamily 0 group B member 1)
- NR4A2 (nuclear receptor subfamily 4 group A member 2)
- NRF1 (nuclear respiratory factor 1)
- NXT1 (nuclear transport factor 2 like export factor 1)
- PDGFRA (platelet derived growth factor receptor alpha)
- PDIA6 (protein disulfide isomerase family A member 6)
- POLB (DNA polymerase beta)
- POLR1HASP (POLR1H antisense, pseudogene)
- PRDM4 (PR/SET domain 4)
- PTMA (prothymosin alpha)
- RAB11FIP2 (RAB11 family interacting protein 2)
- SH3BP5 (SH3 domain binding protein 5)
- SLC27A3 (solute carrier family 27 member 3)
- TENT4A (terminal nucleotidyltransferase 4A)
- TIMM9 (translocase of inner mitochondrial membrane 9)
- ZNF10 (zinc finger protein 10)
- ZNF287 (zinc finger protein 287)
- ZNF839 (zinc finger protein 839)
- ZNF84 (zinc finger protein 84)
- ZNF93 (zinc finger protein 93)
- ZNHIT1 (zinc finger HIT-type containing 1)
- ZNRF4 (zinc and ring finger 4)
- ZP2 (zona pellucida glycoprotein 2)
- ZPBP (zona pellucida binding protein)
- ZRSR2 (zinc finger CCCH-type, RNA binding motif and serine/arginine rich 2)
- ZSCAN12 (zinc finger and SCAN domain containing 12)
- ZSCAN16 (zinc finger and SCAN domain containing 16)
- ZYX (zyxin)
- ZZEF1 (zinc finger ZZ-type and EF-hand domain containing 1)
